Organism: Homo sapiens
Source: Harmonizome dataset Tahoe Therapeutics Tahoe 100M Perturbation Atlas
Set type: drug perturbation
Association: gene-drug perturbation associations by differential expression of gene following drug perturbation
Measurement: gene expression by RNA-seq

Increased expression (100):
VCL, TLE4, LGR5, ZSWIM6, TPST1, GAPDH, FMN1, RPL23, FNDC3A, MEIS2, GLCCI1, RPS6, ACTG1, KLHL13, PLPP1, TCF7L2, EXT1, MED13, PDE10A, TPT1, ARID5B, SIK2, EIF1, PDE3A, STK38L,
RIGI, EEF2, STAT3, STAT1, ARIH1, THBS1, MAN1A1, FERMT2, TBX2, VMP1, CTNNB1, RPS12, FAM107B, NR4A3, TRIO, PDLIM5, HSP90AA1, RAP1B, MRTFA, RPL26, TPM1, ADAMTS9, DSCAM, SYT1, TANC1,
BPTF, CTNND1, GAB2, HSP90AB1, SET, MYO1E, RPS29, SP100, RPS8, AMOTL1, PTPRK, SYNPO2, MYO6, KLF6, KLF7, NPAS2, RPS2, CUL3, RBM39, LPIN1, FOXO3, RPL11, NFAT5, RACK1, ARID4B,
WNK1, IL6ST, ANKRD17, RABGEF1, FHL2, MBNL1, RPS27A, MKLN1, ADGRB3, RAB10, RPLP0, RPS27, INTS6, SENP6, IRS1, TMTC2, GATA3, GRK5, ITGAV, HNRNPC, RORA, RPL34, RPL35A, MED13L, PNISR

Decreased expression (100):
NRG1, DDX1, GULP1, AKAP12, NDRG1, LIMCH1, REV3L, MEF2A, B3GALT1, GDF15, MAML2, GPC5, IGF2, PHLDA1, P4HB, RBPJ, TANC2, MAP1B, ZBTB20, FAM13A, COPA, STC1, GOLGA4, WDR45B, RPS6KC1,
MTSS2, SCD, GBE1, CDH13, COL4A5, SOS1, SLC25A37, SETD5, HMGA2, CENPF, COL6A1, PKM, PTMA, PABPC1, PFKFB4, ZCCHC7, CLINT1, UBE2E2, USP34, FKBP1A, CEMIP, BCAT1, CPED1, KPNB1, LINGO2,
RPTOR, IL1RAPL1, CADM2, SLC8A1, ERRFI1, MSI2, ZNF292, ACBD3, RTN4, LHFPL2, DLC1, BMPR2, FTH1, NUP58, PCDH9, DYNC2H1, ANGPT1, ARHGEF12, ADAMTS19, DLG1, HIP1, KDM5B, VIM, IARS1, KCNMA1,
MDGA2, EPAS1, P4HA1, UBA6, RHOA, CADM1, UBR5, BNIP3L, GCC2, ADGRG6, BPNT2, PLIN2, CRABP2, SMG6, SEC63, TOP2A, TAF1D, IGFBP3, NBAS, CDH2, AFF3, VEGFA, SEL1L, C1orf21, HELZ

Set: Vilanterol_CHP-212
Vilanterol perturbation in CHP-212 cell line (Tahoe Therapeutics)
